# Methionine Shapes Helper Responses GSE143320 1

Organism: Mus musculus
Source: Enrichr library RNAseq Automatic GEO Signatures Mouse
Set type: genes differentially expressed between conditions of a GEO RNA-seq study

Up-regulated or higher (250):
Trib3, Enc1, Adgrg3, H2-Q4, Gm7094, Nob1, Map4k3, Creb5, Il4ra, Mat2a, Zbtb38, Sympk, Pim1, Wbp1l, Egr1, Bcat1, Vps54, Myc, Ndufaf4, Slc30a1, Tent5a, Yars1, Trim6, Ddx54, Lrrc39,
Scap, Psat1, Ncs1, Smyd5, Pck2, Mcpt1, Taf7, Mcrip2, Dusp6, Kctd14, H2-Q7, Txnl4a, Dyrk3, Gmeb2, Arhgap5, M6pr, Trmt1, Aen, Selenos, Trib2, Rnf220, Snrnp200, Akr1b10, Csnk1g1, Rpl13,
L3mbtl3, Angel2, Asns, Pycr1, Anxa3, Aars1, Rgs16, Lsg1, Wdr46, Glce, Rrp12, Nsun3, Mrps28, Trmt61a, Chd7, Cyp1a1, Gm45140, Tmem154, Atf4, Zbtb45, Il21r, Tlcd2, Atp1b1, Gm45038, Ddr1,
Cd53, Coxfa4l3, Gm15421, Vps37b, Iars1, Pde4b, Imp3, Ikzf3, Ly6c1, Polr1c, Ca5b, Ece2, Thumpd3, Chst2, Slc9b2, Gm12918, Gm21983, Gart, Lars1, Dus2, Egr2, Fads6, Hes7, Lamc2, Wdr18,
Ifi209, Gvin-ps5, Ston2, Prkcsh, Mettl1, Plpbp, Cap2, Ccdc24, Rab8a, Rce1, Cd200, C9orf72, Chst15, Znhit6, Phlda3, Txk, BC005561, Tmem268, Phgdh, Pigw, Zfp948, Cfap46, H2-Q6, Orai1, Phlda1,
Zfp865, Itk, Mettl16, Rreb1, Aldh18a1, Tns4, Kansl3, Zfp593, Rrp15, Hectd2, Uspl1, Mdn1, Bax, Trmt10c, Gm42927, Prmt3, Rpl36-ps12, Eif4ebp1, Gpatch4, Spef2, Fkbp11, Bmal2, Mrm3, Slc7a5, Polr1b,
Il10ra, ADSS, Cars1, Ramp3, Atp6v0a1, Fam117b, Cdpf1, Sco2, Prps1l3, Slc1a4, Slc25a36, Cyp1b1, Hspa9, Mybbp1a, Ndrg1, Trex1, Kif24, Ddx28, Uty, Znhit1, Mtss1, Atf5, Zmat3, Mthfd2, Eci1,
Trap1, Mars1, Shmt2, Il12rb1, Mid1, Kdm6b, Nr4a2, Utp14a, Spred2, Noct, Utp25, Zfp52, Map2k3, Slc5a3, Tiparp, Chac1, Grwd1, Eef1a1, Cyb5r1, Il22, Mthfr, Aasdhppt, Noc2l, Gimap6, Lars2,
Top1mt, Slc7a1, Slc7a3, Fkrp, Ivd, Gtpbp2, Psrc1, Hsph1, Slamf1, Lrrc8d, Rps15, Abhd2, Gm10275, Zpr1, Iscu, Stk40, Ptges2, Lrrc61, Gfer, Pdlim4, Sacs, Slc3a2, Tasor2, Gars1, Ercc6, Ppan,
Tbc1d30, As3mt, Rorc, Usp36, Epcam, Comtd1, Dtx1, Sema7a, Bbs4, C330018D20Rik, Acvrl1, Cxcl3, Fdx2, Harbi1, Rpl12, Chchd10, Dleu7, Cd69, Ly6a, Cebpb, Stard3, Hnrnpa1, Det1, Rabep2

Down-regulated or lower (250):
Foxm1, Pdpn, Asf1b, Ncapd2, Chek1, Brca1, Nrm, Tuba1b, Zcchc18, Rpa2, Scd2, Fsbp, Kif2c, Tipin, H2ac23, Ckap2, Cd160, Hmmr, Mxd3, Fignl1, S100a4, Diaph3, Ccnf, Paqr8, Kpna2,
Nedd4, Cenpa, Fam217b, Aurka, Syce2, Cst7, Daw1, Prg2, Asic3, Dlgap5, Brip1, Rnf208, Mt1, Slc16a3, Cdca2, Tmem176a, Cenpp, Mns1, Prim2, Ccna2, Tgfbr1, Ckap2l, Sass6, Tspan2, Emp3,
Spc24, Uhrf1, Kif18a, Kif23, Sgo1, Pif1, Nusap1, Plk4, Dut, Cep55, Dap, Cit, Kif11, Pole, Ppp1r14c, G2e3, Hmgb2, Esco2, Plk1, Cks1b, Bub1b, Rad54l, Cdk1, Kif14, Cdkn2d,
Lgals1, Rad51ap1, Dscc1, Wee1, Nrgn, E2f7, Ccne2, Pbx1, Kif22, Kif20a, Neil3, Xcl1, Apol9b, Spc25, Pbk, Tyms, Ube2t, Ifitm1, Ncapg2, Abca1, RP23-41B18.5, Nuf2, HIST1H2AP, BC021614, Ska3,
Cep85, Gatm, Castor1, Cd96, Birc5, Prr29, Matcap1, Miga1, Rad51, Hmgb1-ps8, Ccnb1, Cdc6, Lif, Tmem176b, Hjurp, Orc6, Exo1, Tmpo, Pola2, Lyz2, Mcm10, Hells, Kif4, Gas2l3, Ndc80,
Sack1d, Jaml, Mad2l1, Knl1, Cenpw, Incenp, Cdkn2c, Agap1, Racgap1, Aqp3, E2f8, Cdc25c, G430095P16Rik, Arhgap11a, Ikzf4, Zc3h6, Chaf1a, Mis18bp1, Cenpf, H2az2, Ccl20, Dtl, Cdkn3, Mki67, Prc1,
Ccr6, Depdc1a, Clec4n, Sema6d, Zwilch, Tubb5, Kif15, Tcf19, Cenph, Rrm2, Cavin2, Sox5, Idi1, Pmaip1, Dck, Pclaf, Tgfbi, Surf1, Kntc1, Knstrn, Cenpm, Spp1, Acod1, Aurkb, Cysrt1,
Sgo2a, Scpep1, Gprin3, Cmc2, Mastl, Ccnb2, Cip2a, Anln, Shcbp1, Haspin, Pde4a, Podnl1, Cdca5, Cenps, Ccl6, Cenpe, Itgae, Ncapg, Il18r1, E2f1, Ube2c, Il17a, Il17re, Sdc4, Stab1,
Mcm7, Mcm5, Fbxo5, Dhfr, Nek2, Stmn1, Marcksl1, Ryk, Gcnt2, Mybl2, Cyp11a1, Top2a, Prr11, Melk, Lig1, Mcm3, Pimreg, Trim59, Rccd1, Zfhx3, E2f2, Pask, Spag5, Stil, Gmnn,
Clspn, Aspm, BC030867, Mef2c, H2ax, Rdm1, Cdc20, Bnip3, Ttk, Nsd2, Cdca3, Cdc45, Lrr1, Cdca8, Tpx2, Trip13, Ska1, Ect2, Cenpk, Me3, Capn3, Ctnnbip1, Ncaph, Mt2, Selenoh

Study: GSE143320
